# LJP006 MDAMB231 3H-geldanamycin-0.12

Organism: Homo sapiens
Source: Enrichr library LINCS L1000 Chem Pert
Set type: genes differentially expressed after treatment with a drug or compound
Resource: https://clue.io/

Up-regulated or higher (47):
- ANXA3 (annexin A3)
- ATP1B1 (ATPase Na+/K+ transporting subunit beta 1)
- AUTS2 (activator of transcription and developmental regulator AUTS2)
- BAG3 (BAG cochaperone 3)
- C3 (complement C3)
- CD164 (CD164 molecule)
- CD24 (CD24 molecule)
- CFB (complement factor B)
- CHORDC1 (cysteine and histidine rich domain containing 1)
- CLU (clusterin)
- COL11A1 (collagen type XI alpha 1 chain)
- COL4A6 (collagen type IV alpha 6 chain)
- COL5A1 (collagen type V alpha 1 chain)
- DLK1 (delta like non-canonical Notch ligand 1)
- DNAJB1 (DnaJ heat shock protein family (Hsp40) member B1)
- DPT (dermatopontin)
- DSP (desmoplakin)
- EAPP (E2F associated phosphoprotein)
- FABP4 (fatty acid binding protein 4)
- GLIPR1 (GLI pathogenesis related 1)
- HCLS1 (hematopoietic cell-specific Lyn substrate 1)
- HSP90AA1 (heat shock protein 90 alpha family class A member 1)
- HSPA1A (heat shock protein family A (Hsp70) member 1A)
- HSPA6 (heat shock protein family A (Hsp70) member 6)
- HSPA8 (heat shock protein family A (Hsp70) member 8)
- HSPE1 (heat shock protein family E (Hsp10) member 1)
- HSPH1 (heat shock protein family H (Hsp110) member 1)
- IGHM (immunoglobulin heavy constant mu)
- JCHAIN (joining chain of multimeric IgA and IgM)
- JMJD6 (jumonji domain containing 6, arginine demethylase and lysine hydroxylase)
- KRT7 (keratin 7)
- MAL (mal, T cell differentiation protein (MAL blood group))
- MB (myoglobin)
- MFAP5 (microfibril associated protein 5)
- MLLT11 (MLLT11 transcription factor 7 cofactor)
- NEBL (nebulette)
- PBX1 (PBX homeobox 1)
- PEG3 (paternally expressed 3)
- PVALB (parvalbumin)
- RGS1 (regulator of G protein signaling 1)
- S100P (S100 calcium binding protein P)
- SELENOP (selenoprotein P)
- SGCE (sarcoglycan epsilon)
- SPOCK1 (SPARC (osteonectin), cwcv and kazal like domains proteoglycan 1)
- SULF1 (sulfatase 1)
- TRBC1 (T cell receptor beta constant 1)
- TSPAN13 (tetraspanin 13)

Down-regulated or lower (16):
NPTX2, TIPARP, MYO5C, GDF15, EGR1, ZNF106, CHI3L1, SPP1, APOE, PTGS2, SLC27A2, GULP1, IER3, KYNU, PRPF4, ANKRD36B
